Organism: Homo sapiens
Source: Enrichr library HDSigDB Human 2021
Set type: gene signatures collected for Huntington's disease research
Resource: https://www.hdinhd.org/

Genes (495):
KRT1, NOMO1, SERBP1, SLC6A21P, ACTR10, PRKCZ, ZNF496, ITGB2, GABBR2, ANAPC1, FNDC1, MDFIC, SVIL, SNX33, GTF2IRD1, TRIQK, PAPSS1, GGTLC3, CHST3, ALPK3, GCC2, NFAM1, FLT3LG, CACNA2D1, IGHV1-24,
CD44, OTOG, DEAF1, IGHV3-43, SLC7A8, GGT2P, BDH1, INF2, BBS9, USP40, IGHV3-66, TWF2, ADAM32, LBP, SH3BP4, TRAV12-3, BRI3, CLDN16, FHOD1, TMEM174, PRKCI, KLHL6, SPRED1, SP100, SERPINA3,
KRTAP10-10, CATSPER3, NDUFC1, KIAA2012, CAV3, HIP1, SAMD7, GPNMB, RECQL5, NOMO2, HKDC1, NOL11, SELENON, ABCC6, RSPH14, GLE1, C3, DNAJC6, RGS7, SORBS2, CTAGE1, MISP3, IGHV3-23, HS3ST1, KRTAP4-3,
DHX8, KRTAP10-5, GRPEL1, PDZRN3, LRTM2, PSMD14, BHLHA9, ACE, PTPRE, ODAM, SPART, KRTAP10-12, OR8G5, ARHGEF15, KIAA0319L, OR56B1, ZNF663P, ATP9A, MCOLN3, STAB2, PIK3C2G, SORL1, CTAGE4, GGTLC2, ALDH16A1,
EYA2, FNDC7, LHX6, DOCK2, IGHV3-64, SCARA5, HPF1, ZNF333, EIF4A3, ARHGAP23, MYO18B, RHOBTB1, TACSTD2, MIR1199, SLC16A6, KLKB1, GMEB1, IGHV3-13, TTL, HABP2, NOX3, UOX, IRF2, IGHV3-64D, NAE1,
CLIP1, SNAPC3, MYRIP, IL6ST, PHGDH, FCGR2B, CTNS, NAA60, IGHV1-3, IGHV3-74, HECTD1, KRTAP10-4, IGHV1OR21-1, GLS2, TFEC, VAT1L, RPL37A, DNAAF10, TRARG1, CCL28, SEZ6, MMAB, LYPD3, OR7A10, SV2B,
MIA2, LGMN, EIF2B3, OR56B4, IGHV3OR16-10, NKAIN4, POLN, TRIM6, RAMP3, GGT1, PCDHB5, TMEM132B, TRAV12-2, DIPK1A, ABCC2, IGHV1-8, FENDRR, NOMO3, REC8, TCL1B, ANPEP, SCYL3, CYP2F2P, OR8G1, NKIRAS2,
OR7A17, FIGNL2, G6PC1, ALYREF, HES3, CYP2J2, MAP2, SLC11A2, NOTCH3, DNAJC7, PRSS51, RXRA, PDK2, TNNT1, ATP6V0A2, CHIA, PEX5, RPL37AP8, GRM1, IGHV3-33, OAS2, BBS7, CDC42SE2, ZFAND3, IGHV1-45,
PRKAR1B, CCDC38, ACKR2, KRTAP10-11, OR4C45, NEIL3, MAPK3, KRTAP4-12, AMDHD1, QRICH2, PCNA, ABHD6, IGHV3-30-5, AMOTL1, GNA12, ZSCAN4, EVC, SI, ZNF597, NPY2R, CCDC190, IGKV4-1, DCN, FGD2, APOD,
OR6C76, MTRF1L, KLK1, TSPAN2, CTAGE15, KLHL2, IGHV3-21, IDO2, VPS13B, SOCS2, TESC, SLC27A2, FBXL21P, MYO1H, OR8K3, PRKN, CBS, VILL, TMEM63A, TTC13, JAKMIP1, CTAGE9, LRRC36, IGHV3OR16-8, SLC17A1,
LRP2BP, PPP1R12C, ANKRD44, STN1, SNCAIP, RPS6KA2, RHPN2, CTAGE6, WWOX, KIAA1549L, SP140, OR5L1, TERF2, PHACTR3, SMARCC2, GJB5, COG7, MIR493, ZBBX, PDE4D, MYO10, CYP4F3, IGHV1-69D, OR14A2, MAP4K5,
OR4C3, FBXL17, MT3, AK1, APIP, KRTAP10-3, KCNJ15, MAS1, TXNDC11, REG1A, IGHV1OR15-1, DOCK7, FSD2, SERPIND1, SPTBN1, MGAT4D, OR8B12, KLF6, RAB36, ARHGEF3, TUBAL3, KRTAP4-5, KRTAP4-11, RFT1, EIF3J,
FGFR2, CHRNA4, GFM2, GIP, IGHV1-46, STARD3, RBBP5, IPCEF1, IGHV1-18, FCGR2C, IGHV3-30-3, PDE9A, DRC1, PI4KA, SP110, ANXA4, ALAD, DNAH17, GADD45A, KRTAP10-1, IGHV3-53, PLAA, PRSS55, RGS6, ZDHHC1,
SLC36A1, EIF4ENIF1, SHPK, PLEKHA7, FAM167A, RYR1, RYBP, CACNA2D4, PLCXD3, PMP2, LETM2, SGK2, ATRNL1, GGTLC1, KRTAP10-8, TRAF3IP2, IGHV1OR15-9, APP, AGFG2, GP9, GJB4, BICC1, SLC44A3, GUCY1B1, MOXD1,
EML1, DNAH11, KIF5C, RHBDL3, MYBPHL, IGHV1-58, TRAV12-1, IGHV3-20, MIR665, ADCY6, FCGR2A, SLC9A5, CA8, KRT24, CTAGE8, BEX4, EPM2AIP1, ZSCAN10, LYPD2, WNT5B, SMG1, SAP30BP, QRFPR, DIPK2B, METTL24,
PNO1, CTNNAL1, MIR337, DSCAML1, MDFI, TMT1A, NFKB1, PRR5L, ACTN2, RBMS3, GZMB, LRRC49, SP3, ZNF583, NAA35, SNX3, OR9K2, LMO7, TMEM38B, OR7A2P, TPH2, IGHV1-38-4, RBM25, LECT2, TCF4,
CAMTA1, MLH1, BATF, PFKP, VPS37C, IGHV3-9, SYNPO2, POLE3, TBC1D31, KRT2, MMRN1, KRTAP10-2, EIF3H, HAUS3, RDH16, PITPNM2, MCMBP, CRACR2A, REG1B, SLC26A3, DNAJC12, RHOJ, ZAR1, TRERF1, MACIR,
ERBB2, GGCT, GRIP1, RAB35, KRTAP10-6, BAZ2B, RHPN2P1, IGHV1-69-2, TRIM62, PIGK, DYRK3, AGTPBP1, SOAT1, OR9A4, GGT3P, DGKG, KALRN, ELMO1, LIMCH1, OR2Z1, CYP2F1, TLE7, FOXP1, MXD4, PRDM14,
OR5L2, SLC13A4, OSBPL6, GZMH, EMP1, IGHV2-26, SORT1, CADM4, DOCK9, FER1L4, KRTAP4-6, FNBP1, SH3D19, PALM2AKAP2, KRTAP10-9, SNTB1, HSD17B4, OR2T1, MVK, MAGI2, IGHV1-69, ANXA7, RADIL, FGF2, IGHV3-30,
PCSK2, CNTNAP4, PEX5L, OR10AG1, ADD2, WIPI1, SP140L, ARHGEF10, CLMP, ZNF136, ST8SIA1, SIRT1, SH3BGR, SHISAL2A, PXN, UFSP2, ANK3, KRTAP4-7, IGHV1-2, ZMIZ1

Set: Genes With An Increase Of EZH2 Binding In Their Promoter Regions In Corpus Callosum Of BN Vs WT Mice PMID31015293
Study: PMID:31015293
